Organism: Homo sapiens
Source: Enrichr library LINCS L1000 Chem Pert
Set type: genes differentially expressed after treatment with a drug or compound
Resource: https://clue.io/

Up-regulated or higher (163):
MIR9-1HG, TAF1A, GULP1, H2BC4, MYLK, C11orf71, NR4A1, STX1A, SLC22A1, CCL25, PCLAF, UBE2C, CEP104, ASB4, PLP1, ACTG1, INKA2, PIGB, HNRNPM, SMC1A, ANKRA2, CTBP2, POLR3F, NOX4, ATG9A,
UBQLN2, DICER1, HOMER2, CDC40, ZNF862, CBLB, AMZ2, CLEC16A, C1QA, CHMP1B, B3GALT1, ALDOB, ATP11A, AURKA, ASXL2, HLF, RBMX, CASP10, CALU, SQLE, INTS3, PODXL, DBH, HNF4G, MTERF4,
CACNG5, PTK2B, SH3BP5, ADCYAP1, CD68, BNC2, APOE, CARMIL1, HSP90B1, ARHGAP25, COPZ2, STXBP2, ADAP2, IMPG1, ATXN2L, JPT2, IDUA, KNL1, BCLAF1, LAP3, DCAF10, ACTL8, CCDC59, ERGIC3, B9D2,
PLXDC1, KHSRP, CEP97, CLN8, DYRK2, ASRGL1, XYLB, CYP3A43, REG1CP, GLP2R, CDHR1, C5, MAIP1, AIRIM, HEBP1, CDC14A, CLN3, ERBB3, CCL17, CREB1, SLC27A3, BCAT2, ERLIN1, ODR4, C1orf116,
CA14, CHRNA4, ANP32A, RBM15B, SNCA, LOXL1, GAS2, APEH, FNDC4, CTNNAL1, PHGDH, ARHGAP28, CLTB, CREB3L1, CAPZA2, FGF5, KIF5C, ADAM8, RAD50, AP1M2, PPARG, ADCK2, P4HA2, ARHGEF3, NUDT21,
ZNF821, OGT, SPPL2B, FGA, ELF5, CTF1, ASMTL, CEP72, CCDC106, FBXL12, DNAI2, DNASE1L1, ALDH1L1, NALF1, HLTF, ADH5, ACSBG1, LST1, AZGP1P1, HEMK1, TCERG1, FAM149B1, SYNGR3, NFATC4, TRIM13,
C11ORF48, CEBPD, RNMT, CDH3, MVB12B, CCND2, PPFIBP2, OXSR1, NPDC1, SZRD1, ADCY2, ATP6V1E1, CNPY2

Down-regulated or lower (81):
ABCC8, ABR, ADAM5, ADAMTS2, ADGRG1, ADRB3, AGPAT1, AGPAT4, ALMS1, ANK2, ANPEP, AP1S1, AP1S2, ARHGAP26, ARL6IP4, ARSD, ASMT, ASPH, ATF7IP, ATP5MJ, ATP6V0A2, B2M, BACE2, BBS7, BMAL1,
BZW1, CCL18, CDH2, CDK10, CNOT4, COCH, COPB2, COPS7B, COPS8, CYP11A1, CYP2A7P1, DDB2, DDX3X, DENR, DGCR6L, DOCK9, ELAVL4, ETF1, EYA2, FAH, FAM184A, FOXG1, GABBR2, GNG12, GTF2IRD1,
GTF3A, H2BC8, HTR2C, HTR3A, IQGAP1, ITGA8, KIR3DL1, KSR1, LHCGR, LHFPL6, LOC100508797, MAPKAPK2, MTCL1, NPRL2, NRAS, NUMA1, NUS1P3, PDE4DIP, PPID, RECK, RXYLT1, SGF29, SINHCAF, SKIC2, SMNDC1,
TDRD3, TEAD3, TMCO1, TPD52L2, TSPAN6, XK

Set: CPC006 NCIH508 6H-curcubitacin i-10.0
